VIRUS INFECTION
Homo sapiens, PTMsigDB

Category: sites that change under a treatment, curated by PhosphoSitePlus

Proteins with sites that go up (17):
- KRT18 (keratin 18): S34 up; PMID 20334631, 20663917
- EIF2S1 (eukaryotic translation initiation factor 2 subunit alpha): S52 up; PMID 17998206, 18677106
- H2AX (H2A.X variant histone): S139 up
- AKT1 (AKT serine/threonine kinase 1): S473 up; PMID 19036927, 16044149, 18160431, 11278872, 25619840, 18701889 and 1 more
- RELA (RELA proto-oncogene, NF-kB subunit): S276 up; S536 up; PMID 16928747, 20364151, 18453612, 20410276, 20961594
- MAPK14 (mitogen-activated protein kinase 14): T180 up; Y182 up; PMID 20610713, 18560558
- TP53 (tumor protein p53): S15 up; S20 up; S46 up; PMID 15254178, 20610713, 18560558, 18669630, 12021785, 14749479
- MAPK1 (mitogen-activated protein kinase 1): T185 up; Y187 up; PMID 19036927, 20234004, 20410276
- PLA2G4A (phospholipase A2 group IVA): S505 up; PMID 11737068, 20234004
- ATM (ATM serine/threonine kinase): S1981 up; PMID 17609267, 18560558
- NFKBIA (NFKB inhibitor alpha): S32 up; PMID 18453612, 20410276
- IRF3 (interferon regulatory factor 3): S386 up; S396 up; S398 up; S402 up; T404 up; S405 up; PMID 18272581, 14703513, 9566918, 12524442, 17018283, 20410276 and 2 more
- BAD (BCL2 associated agonist of cell death): S99 up; PMID 16044149, 11278872
- IFNAR1 (interferon alpha and beta receptor subunit 1): S535 up; S532 up; PMID 19948722, 26676772, 21695243
- MAPK3 (mitogen-activated protein kinase 3): T202 up; Y204 up; PMID 19036927, 20234004, 20410276
- CAMK2A (calcium/calmodulin dependent protein kinase II alpha): T286 up; PMID 16140754, 24073199
- VIM (vimentin): S83 up; PMID 16140754, 24073199

Proteins with sites that go down (1):
- RIGI (RNA sensor RIG-I): S8 down
